Organism: Homo sapiens
Source: Harmonizome dataset LINCS L1000 CMAP Signatures of Differentially Expressed Genes for Small Molecules
Set type: small molecule perturbation
Association: gene-small molecule associations by differential expression of gene following small molecule perturbation
Measurement: gene expression by L1000 assay

Increased expression (119):
KRT6A, JUN, SEMA3C, ARHGEF2, THBS1, 1060P11.3, AARS1, HMOX1, NAMPT, GTPBP2, GADD45A, GADD45B, EPCAM, KRT7, ASNS, DSP, S100A8, HERPUD1, DDIT3, CLDN4, H1-0, ANPEP, SERPINA1, KLF6, HMGCS1,
ELF1, DUSP4, ATP1B1, ALDH1A3, KRT6B, TERF2IP, ZNF451, TRD, CEACAM6, TRIM2, TNFAIP3, CHIC2, PIM1, NFKBIA, CEP15, COL11A1, SAT1, SARS1, HBB, CYP1B1, GPX2, ZNF165, PHLDA1, DDIT4, TRDV3,
FST, DNAJB9, PRR15L, DEPP1, DUSP1, THBS2, VEGFA, FOSL2, TGFA, H1-2, CXCL8, KRT19, MICAL2, FTH1, TCL1A, IFI27, ORM1, KRT18, XIST, TMEM158, MAOA, BTG1, TF, RELB, H2BC8,
MME, H2AC6, PMAIP1, ST6GALNAC5, PLK2, INHBA, F11R, NR4A3, RUBCNL, EREG, XBP1, CLDN3, CCN1, EMP1, HCAR3, JMJD1C, FHL2, S100P, GCLC, EGR2, CD55, SLC7A11, TACSTD2, CARS1, ATF3,
IER5, EGR1, S100A9, BEX1, IFI6, NFIL3, BHLHE40, NEAT1, AZGP1, TIMP3, SLC16A1, KRT23, IER3, RGCC, CRISPLD2, CDH1, HOMER3, AREG, SFN

Decreased expression (69):
AK1, ATMIN, BAG3, BIRC5, CA12, CCNA2, CCND1, CCND3, CCNF, CDC25A, CDCA4, CIAPIN1, CLEC2B, CLU, COL3A1, CRIP1, CSRP1, DLD, DNAJA1, ECI2, ERG, FASTKD5, FCGBP, GNPDA1, GYS1,
HOXA10, HOXB7, HOXC6, HSPA8, HSPB8, IL2RG, ITGB5, JMJD6, KIF14, KIF20A, KIF2C, LBR, LONP2, LPCAT1, LY75, MACF1, MCAM, MKNK2, MPZL1, MRPL34, MXRA7, NUP62, OLFM1, OXA1L, PBK,
PCNA, PLA2G2A, PLK1, PODXL, PRPF4, PSMD5, RCN2, REEP1, RPS11, RRM2, S100A4, SPINK2, TCIM, TENT5A, TLCD3A, TMEM97, TMPO, TOP2A, UNC119B

Gene set: BRD-K43620258_3,5-dichloro-2-hydroxy-N-(2-methoxy-5-phenylphenyl)benzenesulfonamide_HCT116_6.0_h_80.0_um
